Organism: Homo sapiens
Source: Enrichr library LINCS L1000 Chem Pert Consensus Sigs
Set type: genes differentially expressed after treatment with a drug or compound
Resource: https://maayanlab.cloud/sigcom-lincs/#/Download

Up-regulated or higher (243):
ABCA8, ACAD8, ACSL1, ACTN1, ADAM19, ADGRF5, ADH1B, AGTPBP1, ALDH1A3, AMPD1, ANXA3, ANXA6, ARHGAP1, ARHGEF10, ARMCX1, ATP10D, ATP11B, ATP1A1, ATP8A1, BEX3, BIN1, C7, CADM1, CAPN3, CASP10,
CCDC47, CCNL2, CD1D, CD1E, CDA, CDC25B, CDKN2A, CEACAM6, CENPU, CFH, CHAC1, CHSY1, CLDN18, CNPY3, COL4A2, CPVL, CR2, CTSG, CYBA, DAPK1, DCBLD2, DCTD, DDOST, DDX42, DEGS1,
DENND1C, DLC1, DNAJA3, DPYD, DPYSL2, DRAM1, DSE, EDRF1, EFEMP1, EIF2AK3, EIF3J, EIF5, ELANE, ELK3, ELP1, F2RL1, FABP5, FAM120A, FBN1, FBXW2, FEZ1, FUT8, GALC, GANAB, GATA6,
GEM, GFPT2, GNA14, GNAQ, GNG12, GNPTAB, GTF2A2, GTPBP4, GYS1, HAL, HBEGF, HERC1, HGF, HS3ST3A1, HSP90B1, HSPA14, HSPA5, HSPB8, IFI44, IFI44L, IFT57, IL11RA, IL13RA2, IMP3, IPO5,
ISG15, ITGA4, ITPR3, JAM3, KCNS3, KCTD12, LAMC1, LAMP3, LAPTM4B, LMO4, LSM5, LXN, MACF1, MCFD2, MCOLN1, ME2, MEIS2, MELK, MFSD1, MOCOS, MOXD1, MRPL23, MRPS2, MS4A3, MSRB2,
MTDH, MTERF3, MX1, MYH10, MYO1B, MYRF, NAV3, NDUFB2, NES, NGRN, NID1, NR2F2, NRP1, NSD2, NT5DC2, NUDT4, NUDT9, NUP205, ODC1, OGFOD3, P2RX5, P3H2, P4HB, PAXBP1, PCLAF,
PCNA, PDAP1, PDE8A, PDIA3, PDSS1, PDZK1IP1, PFKM, PGC, PHACTR2, PHLDA1, PIH1D1, PLAC8, PLK2, PLOD2, PPIB, PPP1R1A, PPP6C, PRC1, PRDX2, PRG2, PRKCQ, PRMT1, PRSS3, PRTN3, PSAP,
PSMD13, PSMD2, PTPN3, PTX3, PUDP, PXDN, RAB4A, RAD23B, RBPMS, RCBTB2, RECK, RGS17, RND3, RNF8, RNH1, RPL10, RPP38, RRAS2, RTN2, SAE1, SCAF4, SEC16A, SELENOW, SEMA4D, SEPHS1,
SERPINB8, SERPINE2, SFRP1, SFTPD, SHB, SLC19A2, SLC27A3, SLC39A14, SLC43A3, SLCO3A1, SLTM, SPTLC1, SPTSSA, SRM, STK39, SUCO, SULT1C2, SYPL1, TATDN2, TCF21, TEX10, TFDP1, THOC7, TM9SF3, TMC5,
TMED9, TMEM131L, TMPRSS2, TMSB15A, TOR1A, TRIM14, TSPAN8, TXNDC15, UAP1, UBE2E1, USP13, VDAC1, WIPF1, WSB1, WWTR1, XPOT, ZDHHC6, ZWILCH

Down-regulated or lower (248):
ACAT2, ACOT9, ACSF2, ACSL6, ADAMTS5, ADD3, ADIRF, AGT, AHCY, AHNAK2, AK4, AKAP7, ALDH1L1, ALDH5A1, AP3S1, APOBEC3B, APOL2, APOLD1, AQP1, AQP9, ARID4B, ATF3, ATP6V1D, ATP6V1H, BCL3,
BHLHE41, BIRC2, C1RL, CCL4, CCNG2, CCR1, CD74, CD9, CDC42SE1, CDC45, CDH3, CDKN1B, CDKN2C, CFB, CHGB, CHI3L1, CHN1, CHST1, CIAO3, CKB, COL11A1, COMP, COMT, COQ8A, COXFA4L2,
CPE, CPNE1, CPS1, CRABP2, CRIP1, CTNNB1, CTSK, CTSZ, CX3CL1, CX3CR1, CXCL14, DCK, DHRS2, DIO2, DIRAS2, DNAJB4, DNAJC12, DNAJC6, DNTTIP2, DSP, DUSP2, EFHD1, ELF3, ELOVL5, EMX2,
ENPP1, EPB41L1, EPS8L2, ESR1, ETNPPL, EYA2, FABP1, FABP7, FAXDC2, FBXO2, FGB, FGFR3, FOXC1, FXYD5, GABARAPL1, GABRP, GCLC, GGH, GJA1, GLA, GLUD1, GLUL, GNAI1, GNAS, GPM6A,
GPR137B, GPX2, GPX4, GRB7, GRIA2, HBB, HLA-DQA1, HMOX1, HOXB2, HSD11B1, ID4, IER5, IFIT2, IFRD2, IGLL1, IL17RB, IL1RN, IRF2, ISLR, ITGB4, ITPKB, KCNJ16, KIF1A, KLF5, KLHL24,
KRAS, KRT13, KRT14, KRT15, KRT17, KRT19, KRT23, KRT5, KRT7, LAMA5, LAMB3, LEFTY1, LGR5, LMOD1, MAGEA1, MAGEA3, MAGEA6, MAP2K6, MAP7, MFAP3L, MMP10, MMP12, MMP13, MMP7, MT1X,
MXI1, MYO1D, NAT1, NDP, NDRG1, NDRG3, NEBL, NEFH, NME5, NPEPL1, NR1D2, NR2F1, NRIP3, NTRK2, NUDCD3, OLFM4, PATZ1, PCBP1, PCK1, PCOLCE2, PCP4, PCSK1, PDE8B, PDGFD, PDLIM1,
PEG10, PEG3, PERP, PGAM1, PIK3R1, PIM1, PIR, PLPP3, PNMA2, PON2, POU4F1, PRAME, PUF60, QPCT, R3HDM2, RAB5B, RABGAP1L, RBP4, RCAN1, REL, RGCC, RNF128, RNF167, RNF19B, RNF43,
RPS4Y1, RRS1, S100A2, SAT1, SCD, SCG5, SELENOP, SERPINA1, SERPINI1, SLC14A1, SLC1A2, SLC25A1, SLC26A3, SLC2A1, SLC30A1, SLC38A1, SNCG, SNRPD3, SORBS1, SORL1, SPATA20, SPON1, STXBP2, TAC1, TBX3,
TCF4, TDP2, TGIF1, THY1, TINAGL1, TMEM106B, TMEM47, TMT1A, TNFAIP6, TOB1, TRIM29, TRPS1, TSPAN7, TUBB2B, TXNDC9, UPK1B, VAV3, VGLL4, WASL, WBP2, YPEL1, YPEL5, ZNF652

Gene list: Reserpic-Acid
